Organism: Homo sapiens
Source: Enrichr library LINCS L1000 Chem Pert
Set type: genes differentially expressed after treatment with a drug or compound
Resource: https://clue.io/

Up-regulated or higher (113):
MTCL1, INHBE, SPACA9, INVS, ALOX5AP, KCNF1, ELOVL2, CTNND2, CYTH1, CAPN1, PRKCI, MPC2, CDH2, ERG28, CYP1A2, PTPRJ, NRSN2, CCNF, NRTN, RNF34, ESR1, KCNJ12, PKLR, APOBEC3A, IFT81,
TRIM13, MFSD1, EHD2, C2CD2L, SFN, ANXA2P1, ACAT2, DIPK2B, BCAP29, ART3, TNK2, ARHGAP35, ADRA2B, FAM184A, CALU, BMP1, APOBEC3B, LCP2, GPHN, CASP6, ARID1A, WWC2, KDELR2, CERS4, XPNPEP2,
CYLC1, DCAF11, PTK2B, WNT7A, NPR2, PPP1R14D, NOX4, PXMP2, SNAP25, GPRASP3, LGI1, PMM2, INPP5D, MPP3, TIPARP, GFPT2, UBL4A, CELF3, FN1, RABL6, CUL5, GABBR2, GYG2, POU3F2, LHCGR,
BBX, ZZEF1, IL1R1, METTL4, ABCE1, ATP5F1D, ADRA2A, PDGFA, IL17RC, PGM1, HPCAL4, COCH, PKP3, DEFB1, AURKA, ADIPOR2, GGT1, NPY4R, GTF2H2B, AGTPBP1, KCND3, TCF21, HCCS, ISL1, WSB2,
APRT, CCNA2, ARF4, ADRB3, EPS15, HOXA6, NOC2L, HAUS5, COMT, IQCK, RPAP1, HGF, PREPL

Down-regulated or lower (114):
ABCA5, ABCB6, ABCF2, ADGRV1, ADH1B, ADO, AIMP2, ALDH7A1, ALDOA, ANKRA2, ANP32E, AP3D1, APOC4, ARHGAP11A, ARHGAP25, ARID4A, ASRGL1, ATG3, ATG4A, ATP5F1C, ATP6V1C1, BATF, BAZ1B, BMP2K, CACNB1,
CACNG5, CADM4, CALM1, CALML5, CAMLG, CAMSAP1, CAP2, CCL18, CCL5, CEP131, CHD7, CNIH1, CNPY4, CRB1, CREB1, CRTC3, CRY2, CRYZ, CTBP2, CTNNA1, CYP2A6, DBP, DCAF6, DHRS9, DKC1,
DNAJC1, DSG2, EEF1D, EHMT1, EIF3M, EML3, ESRRA, FGF5, GAA, GAPDH, GATA3, GDPD5, GSTM1, GZMB, H3C11, HAUS7, HEY1, HLA-B, HLA-DMA, HLA-DQB2, HRC, HSD17B11, ICAM2, IKBKE, IMPDH1,
KLHL21, LCOR, LHX1, LILRB2, LINC00652, LINC01565, LOC100499177, MELK, NAXD, NPHS1, NPHS2, NREP, NRIP3, NUP133, NUP62, OGFOD3, PIGB, PLK1, POP4, PSME2, PTMA, RBM48, RBM6, RNMT, RRP8,
SH3BP5, SHB, SHC1, SINHCAF, SLC5A6, STX1A, TESK1, THAP11, TIMM9, TPM1, YJU2, ZNF821, ZSCAN2, ZSCAN5A

Gene list: CPC013 SKB 24H-hy-10992-10.0
